Organism: Homo sapiens
Source: Enrichr library Proteomics Drug Atlas 2023
Set type: proteins whose abundance changes after treatment with a compound
Resource: https://www.nature.com/articles/s41587-022-01539-0

Up-regulated or higher (146):
AEN, ALS2CL, ANTKMT, APBB1, ARHGAP45, ARSB, ATF7, ATP6V1F, AURKAIP1, AZGP1, B4GALNT1, BAIAP2, BCORL1, BORCS7, BRSK2, CASKIN1, CBLC, CCDC85B, CCNQ, CDC14A, CDCA7, CEP152, CEP72, CFAP58, CIAO2B,
CLTB, COL17A1, CPA4, CRTC3, CST6, CTNNAL1, CTNND2, DBNL, DCLRE1A, DES, DGKH, DNAH12, DUSP7, EED, EIF4EBP1, EMB, ENC1, EPOP, ERCC1, ERVK3-1, ERVMER34-1, F3, FAM234B, FAN1, FAT4,
FCHO1, FNIP1, GID8, GLUL, GSE1, HAL, INPP5E, IPPK, IVNS1ABP, KBTBD8, KLHL13, KLHL18, KPTN, LMO4, MADD, MAP3K11, MAPDA, MATR3, MAZ, MED10, MED12L, MGLL, MLXIP, MTRR, MYC,
MYCBP, NDFIP2, NET1, PER2, PHF1, PIP, PIP5K1C, PITX1, POLQ, POMP, PPP2R5B, PTRHD1, PVR, RAB24, RAD51AP1, RARA, RBIS, RECQL4, RFX2, RNF4, RNF8, RPGR, RPS8, RPUSD1, RTL6,
S100A2, SATB2, SBSN, SCARA3, SEMG1, SLC16A7, SLC35A3, SOCS6, SPATA2, SPRTN, SRGAP3, SS18, SSNA1, SYN2, SYTL3, TECPR1, TFCP2L1, TGFBR3, TIMM8B, TMLHE, TOMM5, TRIR, TRMO, TUBGCP4, TXNL4B,
UBE2C, UBE2L6, UNC5B, UNC80, USP31, USP42, USP43, USP53, VCF1, VSIR, ZMYM6, ZNF100, ZNF124, ZNF410, ZNF532, ZNF616, ZNF777, ZNF8, ZRANB1, ZRANB3, ZUP1

Down-regulated or lower (142):
AASS, ABCD4, ABHD14A, ADAMTS7, ADIPOR1, ALG14, ANAPC11, ASAP3, ATP5IF1, ATP8B1, B2M, BAZ2B, BCL3, BCLAF3, BLOC1S3, BRD10, C4BPA, CALD1, CALU, CBR3, CCPG1, CDKN1A, CDPF1, CEBPZOS, CEMIP,
CHST15, CILP2, CLDN3, CNEP1R1, CNTROB, CREG1, CYB5B, CYP27B1, DAAM1, DEPDC5, DERPC, DTNA, EGR1, EMC10, ENDOV, ETV5, FAM89A, FAM8A1, FBXL17, FGG, FKBP14, FKBP1A, FLII, FRMPD1, FTH1,
FTL, GDF15, GGACT, GLS, HDAC4, HEXD, HSD17B7, HSPA12B, KMT2B, KPNA5, LAMA3, LRP10, MAP2, MBOAT1, MED30, MLXIPL, MON1A, MT1X, MYL3, MYO3A, MZT2A, NDRG1, PCDH1, PCMTD2, PDCD4,
PDE2A, PHACTR2, PLEC, PLEK, PLEKHA7, PLEKHG1, PLEKHG5, POLR2M, PRF1, RAB26, RAB27B, RABEP1, RCAN3, RCN1, REPIN1, RGL3, RNF113A, RNF167, SAMD12, SARAF, SASH1, SEMA6B, SERINC5, SGSH, SLC25A36,
SLC26A11, SLC26A6, SLC61A1, SLFN5, SP140, SULF2, SYNE3, TAB3, TACSTD2, TEN1, TGFBR1, THSD4, TJAP1, TM7SF3, TMEM135, TMEM185B, TMEM200A, TMEM263, TMEM87B, TNFRSF21, TNNC2, TOR2A, TPM4, TREX1, TSC22D2,
TSTD1, TWSG1, VAMP4, VAV1, VPS37B, WASF3, WTAP, YIPF1, ZBED6, ZBED8L, ZBTB38, ZFHX3, ZNF414, ZNF428, ZNF440, ZNF444, ZNF646

Set: BEC
